Organism: Homo sapiens
Source: Harmonizome dataset LINCS L1000 CMAP CRISPR Knockout Consensus Signatures
Set type: gene perturbation
Association: gene-gene associations by differential expression of gene A following perturbation of gene B
Measurement: gene expression by L1000 assay

Increased expression (249):
PFKL GNAS FASN POLG2 MAP7 PMP22 PCP4 SDC2 PHACTR2 TIMP3 FGFR3 ADGRF5 COMP DYNLL1 SLIT2 DDAH1 PRRC2A SMC1A MBL2 MECOM DHFR GNA11 SLC37A4 ENPP1 ASPN
ELN PCK1 LGR5 DGKZ UBE2S DSP HMGB2 RAPSN TPSAB1 CBX6 SLC25A1 CCDC85B BRD2 TSPAN12 TMT1A SREBF1 MGAT4B PLXNB1 ITGA6 NUP210 CRLF1 ANGPT1 SPINK2 TOX3 EML3
TYMS CTSK SRSF10 SEC23A MFHAS1 HNRNPL H2AX POLR2D GRK2 RAD21 NEAT1 SERPINF1 ATP5F1D VEGFB ADISSP KIF20A TMEM259 LAMA5 NUSAP1 LMNB1 CASP2 SH3GLB2 RPS6KA5 PLPP3 CD200
LBR PTGES2 AGAP1 CALD1 KRAS RBL2 GTPBP8 ACKR3 PRR7 MAOA KIF14 PGAM1 DCK TCF4 IL17RB LRP5 CNNM3 EFNB2 SLC2A4RG NSMF UFL1 P4HTM CTSZ ABHD17A DACH1
MYO5C ENC1 ACTN4 NMU SPINT2 WSB1 RACGAP1 SKIC2 FABP1 PDGFRA HEBP2 DNMT1 DDX39A TACC3 LIMCH1 CD84 NFAT5 AGPAT2 OTUB1 PIK3R1 GNB2 MACROH2A1 TRIM28 SPIN1 AUTS2
MCM7 SCD5 NAA40 NUTF2 ABCA2 RNASE1 ENPP2 SLC3A1 MRPL12 FST GRB14 TRMT11 REV3L EFR3A GRAMD4 NR2F1 BTBD3 ALDH3A2 ANP32E SCAF11 HIRA CLCA1 CCDC92 AKR1C3 INSIG1
MTA1 HMGB1 SELENOP SCD ENO1 PAFAH1B3 NRGN NOTCH1 HNRNPA0 GPS1 CREB1 SAC3D1 CLDN3 PERP MAD2L1 PLOD2 CCNA2 TSPAN4 REG1A HDHD5 ARHGDIA LMO3 PTGIS ISYNA1 SKP2
ARID1A RUFY3 CNOT3 LSS DPM3 REG3A PDE10A MPC2 SMURF2 MLST8 NELFB MAN1A1 CEP350 CDKN3 NDUFB6 CD320 REG1B VARS1 SSX2IP THBS1 MXRA8 ECT2 DCUN1D4 FAM13A CEL
LSR ANP32B MGP BTBD2 TMEM260 WASL SLC29A1 STK25 LSM2 TIPRL HSD17B2 IPO9 SYNJ2 GAS6 CALR LOX PLA2G2A H1-2 ZWINT CCNG2 INTS1 KLHDC3 EPCAM ZSCAN18 HOXC6
MRPS34 PCLAF PDGFRL H1-10 NELFCD SUZ12 PBK DEK LGR4 ADARB1 DLG1 PI4KA GTSE1 PPP5C COMMD8 CST3 RNF130 PKM CERT1 EGFL7 HNRNPR GNG11 TARDBP SLIT1

Decreased expression (250):
PDZK1IP1, TCN1, TUBB2A, MT1X, DEFB1, MX1, JMJD6, CDKN1A, CXCL8, LGALS3BP, MYBPC1, LCN2, HSPA1A, SERPINB2, SLPI, LTF, IFI27, S100P, GABRP, BIRC3, MSMB, CCL20, EIF1AY, IRS2, WNT5A,
TNFAIP3, ACP3, IFIT3, AZGP1, ISG20, EGR2, PDE4B, IFI16, CRYAB, FOSL2, ALDH1A3, ALOX5AP, CYP4B1, GSTP1, ARID4A, CXCL1, HSPB8, FXYD3, MYO1C, TRIM22, PLAUR, MT1HL1, SIK1, GREB1, PTHLH,
CXCL6, TARP, KLK11, CSRP2, PSAP, TACSTD2, CFB, TTN, SERPINE2, KRT14, SYNM, GPRC5A, ALCAM, ACTA1, MT2A, KLHL41, MB, ATF3, EGR3, S100A12, SLC22A4, IL15, GOLM1, CA2, SLC6A14,
CKM, TNFSF10, RUNX3, TSPAN8, LCP1, KRT15, TPM2, MAP4K4, KLK10, PHLDA1, IFI44, CH25H, APOBEC3A, CXCL5, PTPRZ1, SPRR3, ALOX5, PACSIN2, RRAD, EEF1A2, RCAN1, LY96, NES, CD40, IFIT1,
CAST, CEACAM6, ANXA1, KRT13, SLC18A1, RELB, STEAP1, MYL2, RAPGEF2, MBOAT2, IL32, BTG2, CRYBG1, MME, G0S2, MT1G, BAG3, BTG3, BCL2A1, CCL5, RALB, SLC4A1, MMP7, NKG7, MYL1,
GUCY2C, SCGB1A1, FHOD3, TM4SF1, HBB, OPTN, IFI44L, KLF10, MYOF, SH2B3, WIPI1, MMP10, LMCD1, MT1H, TNFRSF21, PITX3, CSRP3, CAV2, POPDC3, S100A9, TNNC1, CHST15, ZDHHC6, PI3, OAS1,
HERC5, RGCC, RAB11FIP1, SGK1, P3H2, RASSF2, APOD, DLK1, SMCO4, PADI2, CASP7, SCEL, TARBP1, SMPX, P4HA2, TNFRSF10B, CRISP3, ANXA2, HBEGF, BPGM, OXTR, C3, MRPS16, SERPINB9, MAP1LC3B,
SLC4A4, NKX3-1, NEFH, NOD2, CREB3L1, STON1, MYH2, NIBAN1, RND3, KIF5C, KLK6, SERPINB8, KRT5, MXI1, CSTA, DEFB4A, KYNU, IER5, TFAP2C, AKR1B10, BAMBI, GYPC, NRBF2, GAPDH, UBB,
CCL4, OLFML3, CYP1B1, SLC43A3, RHCG, LAMC2, ARMCX2, LAMB3, KRT23, SEZ6L2, GALNT7, YPEL5, ORC1, DNAJB1, TIPARP, PPP1R15A, NR4A2, KLK8, SLC2A10, ZNF185, PER1, LY6D, SIRPA, IGF2BP2, TMC5,
MS4A3, MAP3K7CL, TMEM100, MUC16, MVP, ALDH3B1, VPREB1, ANXA2P2, SRD5A1, MARCHF8, PAK1, SNCA, PLP1, MYOZ2, RIPK2, JAK1, TNNC2, SMAD3, HERC6, KLK3, BID, HBD, MNDA, IL1RN, GNLY

Gene list: UBD
ubiquitin D.  (NCBI Entrez Gene Database, 10537)
Link: https://ncbi.nlm.nih.gov/gene/10537
